verapamil-1509
Homo sapiens, Harmonizome dataset CMAP Signatures of Differentially Expressed Genes for Small Molecules

Set type: small molecule perturbation
Association: gene-small molecule associations by differential expression of gene following small molecule perturbation
Measurement: gene expression by microarray

Increased expression (97):
- TEX261 (testis expressed 261)
- KIFC3 (kinesin family member C3)
- TFG (trafficking from ER to golgi regulator)
- SIPA1L3 (signal induced proliferation associated 1 like 3)
- PCM1 (pericentriolar material 1)
- MUC5AC (mucin 5AC, oligomeric mucus/gel-forming)
- PEAK1 (pseudopodium enriched atypical kinase 1)
- KRT83 (keratin 83)
- KCNN1 (potassium calcium-activated channel subfamily N member 1)
- PLCB1 (phospholipase C beta 1)
- IGHA1 (immunoglobulin heavy constant alpha 1)
- EPOR (erythropoietin receptor)
- PALM (paralemmin)
- PRKACA (protein kinase cAMP-activated catalytic subunit alpha)
- ITGB5 (integrin subunit beta 5)
- NRP2 (neuropilin 2)
- PAM (peptidylglycine alpha-amidating monooxygenase)
- PBX2 (PBX homeobox 2)
- VWA5A (von Willebrand factor A domain containing 5A)
- WNT6 (Wnt family member 6)
- SCAPER (S-phase cyclin A associated protein in the ER)
- MBP (myelin basic protein)
- PTGS1 (prostaglandin-endoperoxide synthase 1)
- TRBC1 (T cell receptor beta constant 1)
- TAF9B (TATA-box binding protein associated factor 9b)
- SHFL (shiftless antiviral inhibitor of ribosomal frameshifting)
- ATOSB (atos homolog B)
- PKNOX2 (PBX/knotted 1 homeobox 2)
- APOBEC3C (apolipoprotein B mRNA editing enzyme catalytic subunit 3C)
- ATP2B2 (ATPase plasma membrane Ca2+ transporting 2)
- VEZT (vezatin, adherens junctions transmembrane protein)
- LINC00216 (long independently transcribed non-coding RNA 216)
- ERC1 (ELKS/RAB6-interacting/CAST family member 1)
- CCL19 (C-C motif chemokine ligand 19)
- FGFR2 (fibroblast growth factor receptor 2)
- CDKN1C (cyclin dependent kinase inhibitor 1C)
- MTA1 (metastasis associated 1)
- TMEM209 (transmembrane protein 209)
- PLEKHF1 (pleckstrin homology and FYVE domain containing 1)
- VPS13B (vacuolar protein sorting 13 homolog B)
- TUBA3C (tubulin alpha 3c)
- PAX2 (paired box 2)
- BTN2A3P (butyrophilin subfamily 2 member A3, pseudogene)
- QKI (QKI, KH domain containing RNA binding)
- RUNX1 (RUNX family transcription factor 1)
- PAIP2B (poly(A) binding protein interacting protein 2B)
- CTSO (cathepsin O)
- STAB2 (stabilin 2)
- GUCY1A1 (guanylate cyclase 1 soluble subunit alpha 1)
- H3C6 (H3 clustered histone 6)
- AIF1 (allograft inflammatory factor 1)
- AHCYL1 (adenosylhomocysteinase like 1)
- PLAU (plasminogen activator, urokinase)
- GPR27 (G protein-coupled receptor 27)
- DLK2 (delta like non-canonical Notch ligand 2)
- AKAP6 (A-kinase anchoring protein 6)
- NPAS2 (neuronal PAS domain protein 2)
- TNFRSF25 (TNF receptor superfamily member 25)
- RAB3IL1 (RAB3A interacting protein like 1)
- CSF1 (colony stimulating factor 1)
- GAD2 (glutamate decarboxylase 2)
- CDON (cell adhesion associated, oncogene regulated)
- PLAC4 (placenta associated 4)
- NFATC1 (nuclear factor of activated T cells 1)
- MNMIP1 (manchette microtubule inner protein 1)
- CNTLN (centlein)
- F11 (coagulation factor XI)
- SFRP4 (secreted frizzled related protein 4)
- UTP25 (UTP25 small subunit processome component)
- KLF7 (KLF transcription factor 7)
- AKAP8L (A-kinase anchoring protein 8 like)
- PRKG2 (protein kinase cGMP-dependent 2)
- UBOX5 (U-box domain containing 5)
- PTN (pleiotrophin)
- ACVR1B (activin A receptor type 1B)
- ANGPTL4 (angiopoietin like 4)
- CCL21 (C-C motif chemokine ligand 21)
- TCN1 (transcobalamin 1)
- KIR3DX1 (killer cell immunoglobulin like receptor, three Ig domains X1 (pseudogene))
- SARM1 (sterile alpha and TIR motif containing 1)
- SLN (sarcolipin)
- SLCO2A1 (solute carrier organic anion transporter family member 2A1)
- PLSCR3 (phospholipid scramblase 3)
- FASLG (Fas ligand)
- HIVEP3 (HIVEP zinc finger 3)
- YY1 (YY1 transcription factor)
- GPR137 (G protein-coupled receptor 137)
- NOX1 (NADPH oxidase 1)
- HPX (hemopexin)
- KCNMB1 (potassium calcium-activated channel subfamily M regulatory beta subunit 1)
- RAB6A (RAB6A, member RAS oncogene family)
- PRSS53 (serine protease 53)
- NPPA (natriuretic peptide A)
- PIK3IP1 (phosphoinositide-3-kinase interacting protein 1)
- CDHR2 (cadherin related family member 2)
- HIF3A (hypoxia inducible factor 3 subunit alpha)
- SULT1B1 (sulfotransferase family 1B member 1)

Decreased expression (97):
ADGRE5, ANO10, APOLD1, ARHGDIG, BSCL2, CALCOCO1, CAMK1, CAPN5, CASC3, CATSPERZ, CCDC121, CCDC69, CD82, CDC42EP1, CDK3, CHMP7, CLUHP3, CNP, CTDP1, CTNNBL1, CYP17A1, DGAT1, DHRS7B, ELMO3, FAM53B,
FBXW7, FOSL1, FSTL3, GAMT, GCHFR, GDAP2, GLI3, GMPR, GRB7, GRTP1, H2BC10, HDAC5, HEATR3, IFI35, IGFBP6, IL4R, INO80D, IRF2BP1, JMJD4, KAT2A, KAZALD1, KDM1A, LGALS4, LIN7B, MAFB,
MAGOHB, MEFV, MMP15, MSI1, MYO1E, NAA80, NDE1, NKX3-2, NLRX1, NOL6, NPIPB3, OSMR, PCDHB3, PCSK7, POLR1HASP, PRRG4, PTPRE, RAB3A, RBM42, RFTN1, RPL13P5, SAYSD1, SLC35F5, SLC3A1, SLIT2,
SP1, ST3GAL1, STAG3, STAG3L4, SULT4A1, TICAM1, TMCC2, TOP6BL, TRAIP, TRPC4AP, TSPAN5, TSPYL2, TWF2, ULBP2, USP36, VWA1, WDR62, ZCWPW1, ZNF428, ZNF484, ZNF623, ZXDC
